Gene list: nicardipine-5397
Species: Homo sapiens
Database: Harmonizome dataset CMAP Signatures of Differentially Expressed Genes for Small Molecules
Set type: small molecule perturbation
Association: gene-small molecule associations by differential expression of gene following small molecule perturbation
Measurement: gene expression by microarray

Increased expression (98):
CD53, TNFAIP3, AHNAK, CNGB1, TPSB2, CLCN7, LAIR1, MMP14, FSTL3, CYTH4, ALS2CL, GNL3L, PSG9, GRB7, CDKN1C, FLJ11292, EFNB3, PIGN, PTPRM, ULBP1, HFE, SWAP70, ZC3H7B, MED31, SRD5A2,
PBX2, ZNF446, STK16, CFAP74, DRD1, NR4A1, MR1, COL11A2, VDR, NEURL1, TBC1D2B, CIZ1, PRAMEF11, ADAM23, SLC48A1, B3GNT4, PRKAA2, LOC647070, PLEKHO2, ANGPT4, MED16, PEG3, RAB6A, RBM34, CASP4,
ATF6B, ATP2A3, VPREB3, AMPD3, DUOX1, GK3, APP, GNG13, TRIO, PCDHB6, LILRA1, NPY, GALNT12, CDH6, S100A7, TMEM40, NUPR1, FSCN1, SHFL, SKI, NOS1, RUNX1, HPX, FRMD4B, PON3,
CYP2A6, IFI6, CASP5, SOS2, TBC1D22A, MAP1A, NOX1, A2M, ARHGEF17, LOX, ATP10D, SYT13, PPP3R1, PHAF1, S100A8, FGF2, CAMK2G, HLA-DOA, VPS41, CYP26A1, TNP2, DPF1, FBXL7

Decreased expression (98):
SLC3A1, B3GNT3, SAYSD1, ST3GAL1, TMEM242, NDE1, MOCS1, SH2B3, SYCP2, TESC, NAA15, LYPD1, C1orf159, BRINP2, DENND2B, ADAP2, ATP8B2, SLC68A1, ACP2, SERPINA5, ANP32A-IT1, CNGB3, GATC, AKR1B10, MYOZ3,
ZBTB48, CLSPN, MATK, GBF1, TTC17, TOP6BL, PYCR3, TTC33, SPRY2, PGPEP1, HP1BP3, B9D2, GAMT, PLXNA3, GCA, NXPE3, CRY2, AHR, MDM4, PTPRCAP, IFT70A, MGC12488, ACTL8, CIRSR, TAOK1,
TCTN2, NFE2L3, SCML2, SRPX, STBD1, SPACA9, DMC1, CARHSP1, SCAI, PRR4, TTLL1, TENT5C, KCTD7, SLC20A2, HOXC5, SLC25A23, PDE12, MFAP2, CRYBB2P1, CHRM3, C21orf91, CHST10, VPS35L, CES3, KIAA0319L,
ACTR8, USP36, PER3, C1QTNF3, MTHFD2L, SYNGR3, TMEM212, POM121, TMEM39B, FILIP1L, WDR62, RFTN1, CWC25, ACSL4, APOLD1, POLH, ITGA3, ACADSB, F3, USP5, ABHD18, SLC38A12, TPK1
